Set: CALB1
Organism: Homo sapiens
Source: Enrichr library LINCS L1000 CRISPR KO Consensus Sigs
Set type: genes differentially expressed after knockdown, knockout, mutation or overexpression of the named gene
Resource: https://maayanlab.cloud/sigcom-lincs/#/Download

Up-regulated or higher (248):
ACAT2, ADD3, ADIRF, AGTR1, AKIRIN1, AKR1B1, ALCAM, ALDH3B1, ALPL, ANXA1, AOC1, AQP3, AREG, ARMCX2, ARPC1B, ASAP2, ASRGL1, ATP6V0E1, ATP6V1H, AUTS2, BAMBI, BASP1, BCAS1, BDH2, BIK,
BMP4, BPIFA1, BTK, BUD31, CALB1, CAPG, CAST, CDH1, CDH3, CEBPZ, CEMIP, CFAP298, CFI, CIB1, CLIC1, CNN2, CNP, COG7, COL9A3, CRABP1, CRABP2, CRYM, CTH, CTNNB1, CTSD,
CTSW, CUTA, CXCL1, CXCL12, CXCL8, CYBA, CYP1A1, CYP1B1, CYP4B1, DACH1, DAXX, DENND2D, DERL2, DHRS2, DHRS3, DIO1, DKK1, DNAJC6, ECEL1, EIF5, EIF5A, ELF3, ELOVL2, EMP2, ENPP4,
EPCAM, EPHX1, ESR1, EVI2A, EYA2, FAIM, FAM171A1, FBLN5, FBXO11, FGF1, FGFR3, FOLR1, FOS, FOXJ1, FTH1, FXYD3, GPM6B, GPNMB, GPR137B, GPRC5A, GRAMD1C, GRAMD2B, GREB1, GRIA2, GSTZ1,
HAT1, HERPUD1, HLA-DQA1, HMGA1, HNRNPL, HSD11B2, HSPA2, HSPA5, HSPH1, HTRA1, ID1, IFI6, IFIT1, IFITM1, IGFBP2, IL1R1, IL7R, INPP5F, IRX5, ISG15, ISG20, ISYNA1, ITM2C, KLHL2, KRCC1,
KRT13, KRT19, LAMP3, LAMP5, LCN2, LEFTY1, LGALS3BP, LITAF, LXN, MAP1LC3B, MARCKSL1, MAST3, MDK, METRN, MFAP3L, MICB, MLPH, MMP10, MSLN, MSMB, MUC16, MVP, MX1, MYO1B, NAT1,
NEDD9, NEU1, NPC2, NR2F1, NTS, OASL, P2RX5, PADI2, PAMR1, PAPSS2, PCSK1N, PDCD4, PDIA3, PDIA6, PDZD8, PHACTR1, PID1, PIR, PLAAT4, PLAT, PLEKHF2, PLGRKT, PLK1, PLLP, POU2AF1,
PPIB, PPID, PPM1H, PRODH, PSMC3IP, PSPH, PTGES, PTK2, PTP4A1, PTX3, PYCARD, QPRT, RAB21, RAB9A, RAI14, RAP1B, RCN1, REL, RGS4, RNF167, RPS6KA2, S100A11, S100P, SALL1, SAT1,
SCGB2A1, SDC1, SEL1L3, SELENBP1, SEMA3B, SGK1, SH3YL1, SKAP2, SLC14A1, SLC16A2, SLC2A10, SLC35A2, SLC39A8, SLC4A4, SLPI, SNCA, SORBS2, SPINT2, SPRY2, SRPX, STAT3, STK17A, SUPV3L1, SWAP70, TACSTD2,
TAPBP, TARP, TGFA, THBS1, TIMM17B, TIMM22, TNFSF10, TOB1, TP53I3, TPBG, TRAF4, TRIB2, TSPAN1, TSPO, UBFD1, UCP2, USP46, VAMP8, WEE1, WFDC2, YPEL5, ZMAT3, ZNF165

Down-regulated or lower (244):
COL1A2 IL32 COL3A1 ME1 LAIR1 MS4A6A MMP2 CDK5RAP3 DCT MS4A4A IMPA2 FHL1 EPB41L3 SCGN RFTN1 TENT4A AKR1B10 REEP1 SELENOP SLC39A14 FZD5 FADS1 METTL3 COL6A2 RHOA
FABP4 CD163 WWC3 SRC LMO4 C1QB EIF1AY XPO7 FGB DNAJA3 MST1 KRT6B APOA1 AQP1 SPARCL1 MPP1 SRP9 TIMP3 CTSZ S100A9 FGL2 PAN2 BSG SSBP2 CCL18
MRPL42 PDGFRL GNA11 TNS1 DDX17 COL15A1 PILRB CILP PLA2G2A PMP22 SPRR1B SLC6A8 LMO3 S100A2 ANKRD10 PGGHG BAZ2A PLXNC1 SERPINF1 KANK2 MFHAS1 CPE LY6D KRT1 TWIST1
ITGA6 PBK ALOX12 VSIG4 DLD SRSF1 CD34 PRC1 IQGAP2 CA3 PXDN ELANE FBLN2 VPS72 CD99 SLIT2 DDX39A NPL AKAP8 GINS1 HMGCS1 MYBPC1 AUH CYP26B1 DMXL2
MGP S100A8 CD36 GATM KPNB1 KIF18B PTP4A3 FOXN3 TTN TFF2 SLC24A3 KRT17 MAGEA6 TCF7L2 MNDA DCLK1 RPS4Y1 SNX7 ALDH1A1 CRAT SOX9 CXCL11 DPYD PTER GSTA4
KRT6A STK32B MKNK1 CXCL9 PLCB1 CD14 CXCL5 FSTL1 MAGEA12 TENM1 NOVA1 PCGF3 ZFPM2 CD164 P2RX1 ADCY2 HOXC6 ERG IL13RA2 FADS2 CTDSP2 F13A1 CPVL FOXF1 FGFR1
SLCO2B1 RXRA GGA1 SLC16A1 FASN LYZ SPINK2 KRT14 GAL CAMKK2 CCL8 ZBTB20 STXBP2 SERPINB4 PHACTR2 PPL RAD23B KHDRBS3 SCN3A CCR1 PRSS3 UBE2I IGFBP5 RBFOX2 NCOA3
CAV1 KDM5D TPTE CD93 COMMD3 RDH11 CYB5A DAPK1 HMGB1 SERPINB3 SERPING1 CXCL10 LYST TMEM176B CHPT1 PI3 MEX3D PTH2R NMU SSX1 CA2 VCAM1 HOPX TM4SF4 PPP1CC
MAGEA1 SETBP1 SH3BGRL TCF4 SMARCC2 U2AF2 GULP1 PPP1R1A MAGEA3 LAMC1 SOX11 KRAS HMBOX1 SPRR2B AR ENTPD4 MTUS1 RTL8C SKP2 TNFAIP6 SERPINB5 CRCT1 ANGPT2 BCHE CDC20
LDOC1 MAGEA4 SETD5 SYNM C1QA RUFY3 MAPK6 RBPMS AKR1C3 SLC29A1 KCNN2 TMPRSS3 DSG1 PKP1 GCH1 RAD23A RNPS1 RGS5 UTRN
